Gene list: GFI1B OE MOUSE GSE33709 CREEDSID GENE 452
Species: Mus musculus
Database: Enrichr library TF Perturbations Followed by Expression
Study: GSE33709
Set type: genes differentially expressed after knockdown, knockout, mutation or overexpression of the named gene
Resource: http://www.ncbi.nlm.nih.gov/geo/

Up-regulated or higher (261):
Abcb6, Acot13, Acox1, Acox3, Acss2, Adap1, Adcy7, Adss1, Agpat2, Aicda, Alg14, Alox5ap, Angptl4, Arfgap3, Arhgef12, Armcx2, Arrdc2, Dok1, Atg9a, Atp2a3, Atp6v0a1, B3galt5, Bcl11a, Bhlha15, Bhlhe40,
Calhm2, Camkk1, Casp6, Cd300lf, Cd55, Cd79b, Cdc25b, Ceacam1, Cfp, Cish, Cmc2, Cnr2, Csrnp1, Cst7, Ctsd, Cxcr5, Cybb, Cyth4, Dclre1a, Ddc, Ddit4, Dhx58, Dnajb4, Dtx2, Dyrk4,
Ech1, Ell2, Elovl7, Eng, Fads1, Fads2, Fbxl20, Fdft1, Fgd2, Fhl3, Fuca2, Gabarapl1, Gadd45b, Gas2, Gdpd1, Glipr2, Glmp, Gmppb, Gna15, Golm1, Gpr137b, Gpt2, Grb10, Grb7, Grk5,
Grn, Hepacam2, Hes1, Hid1, Hip1r, Hk1, Hmox1, Hnf1b, Htra2, Id2, Ifi30, Ifih1, Ifitm3, Ikzf3, Il1r2, Il2ra, Il5ra, Inf2, Inpp1, Insig1, Iqsec1, Irf2bp2, Irf8, Isg20, Jak2,
Jund, Kdelr3, Kmo, Lactb, Lax1, Lck, Lcp2, Ldlrap1, Lgals3bp, Limk1, Litaf, Lmo2, Lrrn3, Lsp1, Lss, Ly6d, Maged1, Malat1, Mc1r, Mfsd11, Mfsd12, Mindy1, Mmp13, Mvd, Myo7a,
Ncf1, Ncf4, Nfat5, Nfkbie, Nipal3, Nlrp10, Nmrk1, Noxred1, Cnp, Nrarp, Nt5dc2, Orai2, P2rx1, Padi2, Pcyt1a, Pcyt1b, Pdlim2, Pip5k1b, Pip5k1c, Pitpnc1, Pla2g2f, Plpp5, Plxna1, Plxnd1, Pmvk,
Poglut2, Pold4, Pon3, Ppp1r16b, Ppp1r9b, Ppp2r5b, Prdm1, Prkcd, Prkch, Prrg4, Prxl2c, Pgf, Ptgir, Ptgs1, Ptpn22, Ptpn6, Qsox1, Rab27a, Rab37, Ralgps2, Rapgefl1, Rassf2, Rb1, Relt, Rgs14,
Rhbdf2, Rilpl1, Rilpl2, Rassf4, Rny1, Rtl5, Scn2b, Sec24d, Selenom, Sema3g, Sema4a, Sema6d, Sema7a, Sla, Serpinb9, Sfxn4, Sh3bp1, Slc14a1, Slc15a3, Slc17a9, Slc25a20, Slc29a3, Slc33a1, Slc44a1, Slc44a4,
Slc45a4, Slc48a1, Slc52a3, Slc66a1, Slc6a9, Lat2, Slco4a1, Slpi, Smim3, Smpd1, Snap29, Soat1, Xdh, Sp140, Spib, Spn, Ssc5d, St14, St7l, Ston1, Stx2, Suox, Syndig1l, Syne3, Syt11,
Tac4, Tbx19, Tcf7, Tgm1, Themis2, Tifab, Tlcd1, Tlr9, Tmem120b, Tmem147, Tmem63a, Tmem63b, Tmem86a, Tnfaip3, Tnfrsf13c, Tpcn1, Tpd52, Tph1, Trem1, Trib3, Ttll1, Tubb3, Twf2, Ube2l6, Unc119,
Unc93b1, Vamp8, Vat1l, Vcl, Vegfa, Xbp1, Zap70, Zcchc18, Zcchc24, Zcwpw1, Zranb3

Down-regulated or lower (250):
Ugdh, Glcci1, Slf1, Gnb4, Cysltr1, Egr1, Txndc16, Blk, Acbd5, Ctss, Hipk2, Fggy, P2ry10, Antxr2, Rgs2, P2ry13, Gsap, Il33, Tmod3, Igkc, Mir221, Klhdc2, Rgs16, Gpcpd1, Crhbp,
Camk1d, St8sia4, Gpam, Milr1, Rgs8, Parp1, Rdh12, Atp2c1, Casp1, Hamp, Commd8, Sesn3, Coro7, Stat4, E2f5, Nabp1, Trps1, Scn8a, Gng2, Rcbtb1, Phlda1, Herc3, Stam, Casp8, Cav2,
Tmem106a, Il10rb, Btla, Evi2a, Gramd2b, SULT1D1P, Arid5b, Sap30, B3gnt4, Il18rap, Slc39a6, Cd82, Cd2ap, En2, Etv5, Bnip3, Snx29, Fgd6, Rag1, Kansl1l, Rufy3, Nqo2, Map3k5, Irf4, Ipmk,
Tnks2, Scp2, Plau, Tigd2, Vamp4, Gclc, Usf1, Pipox, Crisp1, Dusp4, Mbtps2, Fgl2, Acsm3, Mrc1, Pou2f1, Plekhg3, Rel, Pecam1, Nfil3, Pole2, Trim32, Slamf9, Tgif1, Sell, Lmo4,
Prpsap2, Baz2b, Prnp, Cd36, Rab43, Sccpdh, Rab19, Slc2a3, Crisp3, Agpat3, Prkd3, Dusp22, Arap2, P2rx3, Tmem243, Emp1, Trpa1, Mpnd, Abca1, Eif4e3, Adgrl2, Plch1, Prkaa2, Gimap7, Rassf3,
Mtap, Galns, Cisd1, Lamc1, Laptm5, Plod2, Jchain, Bach2, Ctla4, Klf6, Kynu, GVINP1, Ly9, Fetub, Ssh2, Taf4b, Ngly1, Pdilt, Mybl1, Rbms1, Rcsd1, Ppm1k, Nbeal1, Slc37a3, Zscan21,
Slamf6, Lpxn, Ptger4, Pigt, Zfp106, Tep1, Klhdc1, Nek6, Tfrc, Rufy1, Tespa1, Acad8, Tmem255a, Gbp5, Rdh10, Tpm4, Fcrl1, Gnptab, Slc9a7, Tbk1, Aff1, Gbp4, Bhlhe41, Hdac9, Mpeg1,
Rala, Arhgap25, Erc1, Bmpr2, Plscr1, Inpp5f, Plxna3, Gpr174, Evl, Pgam1, Il7r, Gimap4, Lrrc4c, Ighg3, Enpep, Dennd5b, Tnfrsf19, Atp10a, Cobll1, Umod, Pgap2, P4ha1, Plscr4, Endou, Rragd,
Ly96, Ttc39b, Setdb2, Kyat3, Card6, Septin10, Aph1b, Smim14, Ccdc90b, Mgat4a, Tnfaip1, Rgs18, Ube2j1, Arrdc3, Bmpr1a, Mcoln2, Ifi209, Nfkbiz, Sgk1, Asph, Arsb, Acsl1, Mpzl2, Rag2, Dock10,
Csf1, Crem, Ddx19b, Pvr, Stap1, Crlf3, Arhgef33, Bank1, Cpm, Vim, Cdon, Ugt1a10, Bfsp2, Slc49a4, Maoa, Macc1, Ndufs5, Arpc5l, Lpar6, Ighm, Trpc4, Smpd2, Cd53, Ang, Jun
